Organism: Homo sapiens
Source: Harmonizome dataset Tahoe Therapeutics Tahoe 100M Perturbation Atlas
Set type: drug perturbation
Association: gene-drug perturbation associations by differential expression of gene following drug perturbation
Measurement: gene expression by RNA-seq

Increased expression (100):
- VIM (vimentin)
- UBC (ubiquitin C)
- TMSB10 (thymosin beta 10)
- EEF2 (eukaryotic translation elongation factor 2)
- HSPA5 (heat shock protein family A (Hsp70) member 5)
- JUN (Jun proto-oncogene, AP-1 transcription factor subunit)
- GAPDH (glyceraldehyde-3-phosphate dehydrogenase)
- HSP90AB1 (heat shock protein 90 alpha family class B member 1)
- AHNAK (AHNAK nucleoprotein)
- GPRC5A (G protein-coupled receptor class C group 5 member A)
- RPS27A (ribosomal protein S27a)
- ENO1 (enolase 1)
- P4HB (prolyl 4-hydroxylase subunit beta)
- CALR (calreticulin)
- POTEF (POTE ankyrin domain family member F)
- GBE1 (1,4-alpha-glucan branching enzyme 1)
- ITPR3 (inositol 1,4,5-trisphosphate receptor type 3)
- RPL23 (ribosomal protein L23)
- HSP90B1 (heat shock protein 90 beta family member 1)
- LOC112694756 (uncharaterized LOC112694756)
- PCBP2 (poly(rC) binding protein 2)
- NPAS2 (neuronal PAS domain protein 2)
- PHLDA1 (pleckstrin homology like domain family A member 1)
- PRELID2 (PRELI domain containing 2)
- DST (dystonin)
- PKM (pyruvate kinase M1/2)
- MYOF (myoferlin)
- ENO2 (enolase 2)
- MCL1 (MCL1 apoptosis regulator, BCL2 family member)
- KCNMA1 (potassium calcium-activated channel subfamily M alpha 1)
- PLK2 (polo like kinase 2)
- LDHA (lactate dehydrogenase A)
- EIF4A1 (eukaryotic translation initiation factor 4A1)
- PDIA4 (protein disulfide isomerase family A member 4)
- INTS6 (integrator complex subunit 6)
- CTNNA1 (catenin alpha 1)
- YWHAG (tyrosine 3-monooxygenase/tryptophan 5-monooxygenase activation protein gamma)
- NEK10 (NIMA related kinase 10)
- UAP1 (UDP-N-acetylglucosamine pyrophosphorylase 1)
- CTBP2 (C-terminal binding protein 2)
- APLP2 (amyloid beta precursor like protein 2)
- PTPRF (protein tyrosine phosphatase receptor type F)
- CMIP (c-Maf inducing protein)
- SFPQ (splicing factor proline and glutamine rich)
- RUNX1 (RUNX family transcription factor 1)
- RAB7A (RAB7A, member RAS oncogene family)
- PLEC (plectin)
- ACTG1 (actin gamma 1)
- ZSWIM6 (zinc finger SWIM-type containing 6)
- TGM2 (transglutaminase 2)
- WDR27 (WD repeat domain 27)
- AARS1 (alanyl-tRNA synthetase 1)
- SCD (stearoyl-CoA desaturase)
- GNPDA1 (glucosamine-6-phosphate deaminase 1)
- HSPA9 (heat shock protein family A (Hsp70) member 9)
- SERPINA3 (serpin family A member 3)
- BCAR3 (BCAR3 adaptor protein, NSP family member)
- ZNF638 (zinc finger protein 638)
- SPTAN1 (spectrin alpha, non-erythrocytic 1)
- DNAJC5 (DnaJ heat shock protein family (Hsp40) member C5)
- HOMER1 (homer scaffold protein 1)
- MOK (MOK protein kinase)
- NIBAN2 (niban apoptosis regulator 2)
- HDAC9 (histone deacetylase 9)
- TNRC18 (trinucleotide repeat containing 18)
- TSC22D1 (TSC22 domain family member 1)
- CERS2 (ceramide synthase 2)
- FLNB (filamin B)
- SUPT5H (SPT5 homolog, DSIF elongation factor subunit)
- ACTN4 (actinin alpha 4)
- TIMP2 (TIMP metallopeptidase inhibitor 2)
- SPDYA (speedy/RINGO cell cycle regulator family member A)
- PCDH1 (protocadherin 1)
- FLNA (filamin A)
- DDX41 (DEAD-box helicase 41)
- HILPDA (hypoxia inducible lipid droplet associated)
- UBA1 (ubiquitin like modifier activating enzyme 1)
- MBNL2 (muscleblind like splicing regulator 2)
- PFKL (phosphofructokinase, liver type)
- CALU (calumenin)
- EIF3B (eukaryotic translation initiation factor 3 subunit B)
- HSPG2 (heparan sulfate proteoglycan 2)
- PIEZO1 (piezo type mechanosensitive ion channel component 1 (Er blood group))
- MYH9 (myosin heavy chain 9)
- CSMD3 (CUB and Sushi multiple domains 3)
- MLPH (melanophilin)
- DYNC1H1 (dynein cytoplasmic 1 heavy chain 1)
- DLG1 (discs large MAGUK scaffold protein 1)
- SND1 (staphylococcal nuclease and tudor domain containing 1)
- SLCO4A1 (solute carrier organic anion transporter family member 4A1)
- EEF1G (eukaryotic translation elongation factor 1 gamma)
- PPP1R15A (protein phosphatase 1 regulatory subunit 15A)
- HERC4 (HECT and RLD domain containing E3 ubiquitin protein ligase 4)
- ARHGEF2 (Rho/Rac guanine nucleotide exchange factor 2)
- ZDHHC14 (zDHHC palmitoyltransferase 14)
- RPS4X (ribosomal protein S4 X-linked)
- FMNL2 (formin like 2)
- CTIF (cap binding complex dependent translation initiation factor)
- HDLBP (high density lipoprotein binding protein)
- MAD1L1 (mitotic arrest deficient 1 like 1)

Decreased expression (100):
ERRFI1, STAT1, CENPF, TMSB4X, TP63, RPS2, RPS6, MT2A, NAMPT, HLA-B, ARHGAP5, KMT2E, SRGAP1, PTPN12, MKI67, SPAG9, ZMYND8, RIGI, PPP2R2A, RPL38, USP34, RPL35A, TPT1, KPNB1, CLTC,
RPL12, BIRC2, ITGB1, YEATS2, YWHAZ, RPS19, CEP170, SLC20A1, IFIT3, GCLM, SEMA3A, ZNF217, ASAP1, RPL26, PARP14, ZNF292, ACTR2, MIS18BP1, HSP90AA1, KIAA1958, SERPINB1, BZW1, IFIH1, XPO1, CKAP5,
PRKRIP1, ASPM, RPLP0, IMMP2L, UACA, CALM2, RPL11, NUCKS1, PRPF40A, SRGN, RLF, FERMT1, UBQLN1, TOP2A, EIF1, MARK3, NPM1, PHLDB2, PRRC2C, ANKHD1, IRF2BP2, NCOR1, YWHAQ, AP3B1, HNRNPU,
CDCP1, WSB1, ZFR, IGF2BP3, TFPI, CKAP2, EHBP1, PAFAH1B1, PLAUR, BMERB1, KTN1, NEK7, BRWD3, PNISR, SNX14, GPAT3, EIF2AK2, SENP6, PNPT1, TMEM41B, UBXN4, TFDP2, KIF14, LUC7L3, RBM39

Gene list: Rimonabant_MIA PaCa-2
Rimonabant perturbation in MIA PaCa-2 cell line (Tahoe Therapeutics)
